Set: Genes Down-Regulated In Expression In 4 Wk WT Mice Vs 4 Wk HSALR Myotonic Dystrophy Mice GSE60487
Species: Mus musculus
Database: Enrichr library HDSigDB Mouse 2021
Study: GSE60487
Set type: gene signatures collected for Huntington's disease research
Resource: https://www.hdinhd.org/

Genes (181):
Acot10, Actn2, Ankrd1, Ankrd55, Anxa2, Apln, Aqp11, Arap1, Atp1b4, Azin1, Bgn, C1qtnf3, C1qtnf5, Camk1d, Camk2d, Cast, Ccl2, Ccnd1, Ccndbp1, Cd44, Cd81, Cd93, Cdh5, Cep41, Chrna9,
Chrng, Cntnap2, Col14a1, Col18a1, Col3a1, Col6a6, Copg2, Cpeb2, Cpne2, Crat, Crip2, Crip3, Csrp3, Ctxn3, Cyb5r3, Ddah1, Ddit4l, Dgcr2, Dhcr24, Dok5, Ecm1, Eda2r, Emp1, Emp3, Enkur,
Exosc8, Fabp5, Fbln7, Fhl1, Fli1, Flna, Flnc, Fmnl3, Fscn1, Fxr1, Gatad1, Get4, Gprc5a, Grb14, Hivep2, Hmcn2, Hmgcl, Hmgn3, Hsf2, Hspb1, Hspb3, Hspb7, Hspb8, Hspg2, Hvcn1,
Ift122, Igf2, Kbtbd12, Kcnn3, Klhdc1, Klhl23, Klhl41, Kremen1, Krt18, Krt222, Ldlr, Lhx2, Lmcd1, Lmna, Lnpk, Lrp2bp, Lrrc15, Lypd6, Macf1, Maged2, Manf, Map3k7cl, Map7d1, Mapkapk5, Meox2,
Mettl15, Mettl21c, Mgam, Morc4, Mpzl3, mt-Td, Mustn1, Mxra7, Myh1, Myh3, Myh8, Mymk, Nab2, Nenf, Nes, Neu2, Nfatc2, Npnt, Nrep, Nrxn3, Nxn, Olfml2b, Pax7, Pcbd1, Pgm5,
Plekho1, Pnrc2, Popdc1, Popdc3, Prnd, Prune2, Ptx3, Qrich1, Qrsl1, Rhoc, Rps23, Rrad, Runx1, S100a4, Sacs, Samd14, Sbk2, Scg3, Schip1, Sctr, Scx, Sema5b, Sh3bgrl3, Shisa4, Slc47a1,
Sln, Smpx, Smtnl1, Snhg9, Sox11, Spc25, Tagln2, Tal2, Tceal5, Tceal7, Tead4, Tmem185a, Tmod2, Tnfsf13, Tob1, Tpm2, Tppp, Tppp3, Traf3, Trerf1, Tspan13, Tubb2b, Tubb6, Uchl1, Vcan,
Xirp1, Yipf2, Ywhaz, Zcchc14, Zdbf2, Zeb2
